Organism: Homo sapiens
Source: Enrichr library LINCS L1000 Chem Pert
Set type: genes differentially expressed after treatment with a drug or compound
Resource: https://clue.io/

Up-regulated or higher (94):
AAMDC, ACSBG1, AKR1C1, ALG12, AP3S2, ARHGAP28, ARHGAP33, ARHGDIA, ARID4B, ASB4, ASPN, ASRGL1, AURKA, BATF, BBIP1, BCL10, BCL7A, BEST2, BOP1, C1D, C5, CA12, CA14, CACYBP, CASKIN2,
CBFA2T2, CBLL1, CBX4, CDC14A, CDK10, CHD1L, CHRDL1, CLCN7, CLPX, COL11A1, COQ8A, CRTC1, CYP2R1, CYP39A1, DDX19A, DEFB1, DHTKD1, DHX38, DNMT1, DOCK9, DSG2, FHL1, GABBR2, GBA3, GNB5,
GPC4, GUF1, GYPA, GYS1, HBB, HESX1, IL16, INF2, ITGA4, KIAA0894, LEPR, LGALS4, LIF, LOC100508797, MARCKS, MNAT1, NAXD, NOTCH1, NSUN7, PDE4DIP, PKP3, POLR1HASP, PSMA7, PTGDR, PTH,
QTMAN, RAB11FIP2, RRAGA, SFRP1, SLC25A4, SLCO5A1, XK, ZNF839, ZNF84, ZNF93, ZNHIT1, ZNRF4, ZP2, ZPBP, ZRSR2, ZSCAN12, ZSCAN16, ZYX, ZZEF1

Down-regulated or lower (40):
- ACOX1 (acyl-CoA oxidase 1)
- ADARB1 (adenosine deaminase RNA specific B1)
- ADRB3 (adrenoceptor beta 3)
- AGRN (agrin)
- AIMP1 (aminoacyl tRNA synthetase complex interacting multifunctional protein 1)
- ALDH9A1 (aldehyde dehydrogenase 9 family member A1)
- ALDOA (aldolase, fructose-bisphosphate A)
- ANKRA2 (ankyrin repeat family A member 2)
- ATP6V0A2 (ATPase H+ transporting V0 subunit a2)
- ATXN2L (ataxin 2 like)
- C6orf62 (chromosome 6 open reading frame 62)
- CACNA1I (calcium voltage-gated channel subunit alpha1 I)
- CASP3 (caspase 3)
- CCL19 (C-C motif chemokine ligand 19)
- CD320 (CD320 molecule)
- CDC14B (cell division cycle 14B)
- CLEC1B (C-type lectin domain family 1 member B)
- CYP3A43 (cytochrome P450 family 3 subfamily A member 43)
- DHRS2 (dehydrogenase/reductase 2)
- DRD3 (dopamine receptor D3)
- ENPP1 (ectonucleotide pyrophosphatase/phosphodiesterase 1)
- FASTKD5 (FASTK mitochondrial RNA regulator 5)
- GAR1 (GAR1 ribonucleoprotein)
- HCG4B (HLA complex group 4B)
- IGF2R (insulin like growth factor 2 receptor)
- ITGB2 (integrin subunit beta 2)
- KIR3DL1 (killer cell immunoglobulin like receptor, three Ig domains and long cytoplasmic tail 1)
- KYAT1 (kynurenine aminotransferase 1)
- NPAS1 (neuronal PAS domain protein 1)
- NPPB (natriuretic peptide B)
- PHGDH (phosphoglycerate dehydrogenase)
- PNLIPRP2 (pancreatic lipase related protein 2 (gene/pseudogene))
- PSG6 (pregnancy specific beta-1-glycoprotein 6)
- PSMG1 (proteasome assembly chaperone 1)
- RALGDS (ral guanine nucleotide dissociation stimulator)
- SH3BP5 (SH3 domain binding protein 5)
- VIPAS39 (VPS33B interacting protein, apical-basolateral polarity regulator, spe-39 homolog)
- ZNF862 (zinc finger protein 862)
- ZSCAN18 (zinc finger and SCAN domain containing 18)
- ZSCAN2 (zinc finger and SCAN domain containing 2)

Gene set: CPC006 A673 6H-akti-1/2-9.1
